Eprosartan
Homo sapiens, Enrichr library LINCS L1000 Chem Pert Consensus Sigs

Set type: genes differentially expressed after treatment with a drug or compound
Resource: https://maayanlab.cloud/sigcom-lincs/#/Download

Up-regulated or higher (248):
ABLIM1, ADA2, ADAMTS5, ADAP2, ADGRA3, ADGRG6, ADIRF, AGL, AHNAK2, AHSP, AIM2, ALDH8A1, ALDOB, AMOTL2, AMPD2, ANGPT2, ANGPTL2, ANGPTL8, ANP32A, APOBEC3A, APOL1, APOL3, AQP1, ASPA, ASS1,
ATP2A2, AURKB, AVIL, BEX3, BRD4, BTG3, BTK, C1QA, C1QB, CAV1, CBS, CCDC86, CCL4, CCL8, CCNA2, CD14, CD163, CD8A, CD93, CDC20, CENPE, CHAC1, CHST2, CLCA4, CLEC2B,
COL18A1, COL3A1, COL5A1, CP, CRABP2, CREB1, CREB3L2, CRYAB, CTR9, CXADR, CXCL10, CXCL11, CXCL13, CXCL14, CXCL9, CYP26B1, DFFB, DLD, DPYD, DUOX2, E2F5, EFEMP1, EIF5B, ENPEP, EPB41L3,
ESM1, FABP4, FBXL12, FLRT3, FMO1, FOXO1, GBA3, GBP1, GBP2, GCG, GDPD3, GIMAP4, GIMAP6, GNAI1, GNG11, GPR161, GPR171, GPX3, GSDMB, GZMA, GZMB, HACD3, HAT1, HBD, HLA-DPA1,
HLA-DPB1, HLTF, HMGN3, HNRNPH3, HOXC10, HOXD1, ID1, ID3, IDH2, IDO1, IFITM3, IFNG, IGFBP5, IL13RA2, IL15, INHBB, IRAK1, IRF1, ITGAE, IVL, KAZN, KCNJ16, KIF2C, KRT1, KRT14,
KRT16, LAMA5, LAMB1, LAMP3, LAP3, LPAR6, LRP2, LTB, MACF1, MAGEA3, MAL, MALL, MAMLD1, MDFIC, ME2, MECP2, MLXIP, MMP1, MMP10, MMP3, MMRN1, MOB1A, MXRA5, MYL9, MYO5C,
NBPF10, NDNF, NEBL, NFIB, NFIC, NGRN, NINL, NMU, NOTCH1, NR4A2, NXN, OLFM1, PABPC4, PAEP, PAF1, PAN2, PBX3, PCDH9, PDE4B, PGAM1, PI3, PIN1, PLA2G2A, PLAAT3, PLAAT4,
PLEKHO1, PLIN1, PLTP, PLXNB2, PODXL, POGLUT2, POLD2, POLR2I, POSTN, PPP1R1A, PPP2R1B, PRKAR2B, PSCA, PTGER2, PXDN, RBM34, RBMS1, RBP4, REG1A, REG1B, REG3A, RGCC, RGS1, RND3, RNF138,
RRP12, S100A2, SAMSN1, SCO2, SEC63, SERPINB4, SERPING1, SIGLEC1, SIK1, SLC35D1, SLC6A8, SLC7A7, SOSTDC1, SPRR1A, SPRR2B, SPRR3, SRM, SST, STC1, TAL1, TAP1, TARDBP, TFPI2, TGIF2, TMEM176B,
TMEM45A, TNS1, TRPS1, TSPAN12, TSPAN4, UCP2, UNC119B, UROD, VAMP5, VPS28, VSIG4, WDR19, WSB1, WT1, WWTR1, XCL1, YES1, YTHDC1, ZBED2, ZC3HAV1, ZEB1, ZFPM2, ZNF146

Down-regulated or lower (246):
ABCG2 ACP6 ACTA2 ADCY1 ADH5 ADO AFP AGA AGR2 AGTR1 AKAP7 ALCAM ALOX5AP ANKRA2 ANXA3 AP2B1 APOD ARHGAP26 AZU1 BAALC BEX1 BIK C2CD5 CAMK2N1 CCL20
CCNB1IP1 CD58 CDS1 CEACAM6 CEMIP CHMP4A CKS2 CLDN4 CLEC11A CNIH1 CNPY3 CNTNAP2 COBL COCH COL4A5 CORO2A CSRP1 CST3 CSTA CTH CTNNA2 CTNNB1 CTSH CYB5R2 CYP1B1
CYP51A1 DDIT4 DHRS2 DLK1 DNAJC12 DNAJC15 DPYSL2 DSP DYNLT3 EAPP ECM1 EEIG1 ELANE ELF1 ELOVL2 ENDOD1 ENPP2 ENTPD1 EPCAM ETNK1 EXPH5 F3 FEZ1 FGF13 FIS1
FOXD1 FOXG1 FTH1 FXYD3 FZD7 GADD45B GALNT12 GALNT7 GAS7 GCLC GCNT3 GDF15 GLA GREB1 GRIA2 GRN GSN HEPH HERPUD1 HEXB HEY1 HLA-DQA1 HMGCS1 HNRNPL HOPX
HOXB6 HSD11B1 IER5 IFI27 IFI6 IGBP1 IGF2BP3 IKZF1 IL17RB IL1A IL1RAP IL20RA INPP4B INSIG1 IPO13 IRS2 ITM2C JAG1 JCHAIN JUNB KIAA0930 KRT19 KRT8 KYNU LAMP5
LCP1 LDB2 LGALS1 LGALS3 LGALS3BP LILRA2 LITAF LRP4 LTF LYN LYZ MANSC1 MAP2K5 MAP2K6 MBOAT7 MCOLN1 METRN MGST2 MINDY1 MLPH MRPS33 MS4A3 MSX1 MYBPC1 MYT1L
NANOG NAT1 NCALD NCF2 NDRG2 NEDD9 NFATC3 NLRP2 NPTN NPY1R NQO1 NR0B1 NUDT11 NUTF2 NXT2 OPN3 OSTF1 PARP4 PCNA PCTP PEG3 PHLDA3 PIK3IP1 PLAC8 PLAT
PLCB1 PLGRKT PNRC1 PON2 PPM1H PPP2R3C PRSS8 PSMD10 PUF60 PYCARD QPCT RAB40B RNASE2 RNASE3 RTN2 S100A11 S100P SCGB1A1 SDHAF3 SELENOP SERPINA1 SERPINA3 SERPINE2 SFRP4 SFTPA2
SHTN1 SINHCAF SLC12A2 SLC15A2 SLC1A1 SLC1A4 SLC25A13 SLC26A2 SLC27A2 SLC35F2 SLC75A1 SLC7A11 SMYD3 SORL1 SPINK2 SPTSSA SQOR SRGN SRPX STAR STAT6 STEAP1 STT3A STXBP2 STXBP6
SYBU TCN1 TENT5A TFF1 TFF3 THBS2 TMC5 TMEM123 TMT1A TNFAIP8 TPST2 TRIB3 TRIM16 TRIM9 TRPV2 TSC22D1 TSPAN7 TSPAN8 VASP VOPP1 ZW10
